Organism: Homo sapiens
Source: Harmonizome dataset Carcinogenome Chemical Perturbation Carcinogenicity Signatures
Set type: small molecule perturbation
Association: gene-small molecule perturbation associations by differential expression of gene following small molecule perturbation
Measurement: gene expression by L1000 assay

Increased expression (32):
NMU, MYLK, NOTCH1, LAGE3, CYCS, LCN2, AMDHD2, MAMLD1, DENND2D, ATP11B, RPP38, RELB, ADGRE5, KCNK1, ABHD6, MEF2C, PRR15L, H2BC12, RFNG, GPER1, CASP10, SNAP25, HLA-DMA, SOCS2, CCN2,
EGF, CCNH, SH2B3, NUDT9, PSIP1, CISD1, MTERF3

Decreased expression (28):
ZNF586, IARS2, ST6GALNAC2, TRIB3, ZMIZ1, CCNB1, TLR4, POLR2I, KDM3A, DSG2, CNDP2, EIF5, CD320, MVP, HMGCS1, GNAS, NRIP1, ERO1A, CAPNS1, FGFR4, TMEM147, DNAJA3, DHRS7, TLE1, ZNF134,
ZNF559-ZNF177, SNX11, LOC122539214

Gene set: CRCGN010_HEPG2_24H:P15
(s)-cyano(3-phenoxyphenyl)methyl (1r,3r)-3-(2,2-dibromovinyl)-2,2-dimethylcyclopropanecarboxylate 5.04 um perturbation at 24 h in HEPG2 (Carcinogenome)
